Organism: Homo sapiens
Source: Harmonizome dataset Tahoe Therapeutics Tahoe 100M Perturbation Atlas
Set type: drug perturbation
Association: gene-drug perturbation associations by differential expression of gene following drug perturbation
Measurement: gene expression by RNA-seq

Increased expression (100):
- AKAP12 (A-kinase anchoring protein 12)
- TXNRD1 (thioredoxin reductase 1)
- GRAMD1B (GRAM domain containing 1B)
- OSMR (oncostatin M receptor)
- THSD4 (thrombospondin type 1 domain containing 4)
- ERRFI1 (ERBB receptor feedback inhibitor 1)
- STAT1 (signal transducer and activator of transcription 1)
- SMURF2 (SMAD specific E3 ubiquitin protein ligase 2)
- MKI67 (marker of proliferation Ki-67)
- ADAR (adenosine deaminase RNA specific)
- KPNA4 (karyopherin subunit alpha 4)
- SRGAP1 (SLIT-ROBO Rho GTPase activating protein 1)
- TRIO (trio Rho guanine nucleotide exchange factor)
- PHLDB2 (pleckstrin homology like domain family B member 2)
- SEMA3C (semaphorin 3C)
- BMAL2 (basic helix-loop-helix ARNT like 2)
- KLF7 (KLF transcription factor 7)
- PTPN12 (protein tyrosine phosphatase non-receptor type 12)
- CDK17 (cyclin dependent kinase 17)
- SMAD3 (SMAD family member 3)
- STC1 (stanniocalcin 1)
- SENP6 (SUMO specific peptidase 6)
- EML4 (EMAP like 4)
- RNF145 (ring finger protein 145)
- CTTNBP2NL (CTTNBP2 N-terminal like)
- ELL2 (elongation factor for RNA polymerase II 2)
- VCL (vinculin)
- BIRC2 (baculoviral IAP repeat containing 2)
- MMP12 (matrix metallopeptidase 12)
- CCDC91 (coiled-coil domain containing 91)
- RASAL2 (RAS protein activator like 2)
- RAD51B (RAD51 paralog B)
- SLC4A7 (solute carrier family 4 member 7)
- ITGB1 (integrin subunit beta 1)
- TMEM41B (transmembrane protein 41B)
- ASPM (assembly factor for spindle microtubules)
- CENPF (centromere protein F)
- TBC1D5 (TBC1 domain family member 5)
- BICD1 (BICD cargo adaptor 1)
- NR6A1 (nuclear receptor subfamily 6 group A member 1)
- CDCP1 (CUB domain containing protein 1)
- ZNF292 (zinc finger protein 292)
- CRIM1 (cysteine rich transmembrane BMP regulator 1)
- MAP3K14 (mitogen-activated protein kinase kinase kinase 14)
- BHLHE40 (basic helix-loop-helix family member e40)
- PNPT1 (polyribonucleotide nucleotidyltransferase 1)
- RAB10 (RAB10, member RAS oncogene family)
- RTN4 (reticulon 4)
- ANKRD12 (ankyrin repeat domain 12)
- ITGA2 (integrin subunit alpha 2)
- BCAR3 (BCAR3 adaptor protein, NSP family member)
- KRT18 (keratin 18)
- TCIM (transcriptional and immune response regulator)
- YES1 (YES proto-oncogene 1, Src family tyrosine kinase)
- SINHCAF (SIN3-HDAC complex associated factor)
- EXOC6B (exocyst complex component 6B)
- EHBP1 (EH domain binding protein 1)
- RUSC2 (RUN and SH3 domain containing 2)
- RAI1 (retinoic acid induced 1)
- PUM2 (pumilio RNA binding family member 2)
- DNMBP (dynamin binding protein)
- STAT3 (signal transducer and activator of transcription 3)
- LATS2 (large tumor suppressor kinase 2)
- DFFA (DNA fragmentation factor subunit alpha)
- MAP3K20 (mitogen-activated protein kinase kinase kinase 20)
- BZW1 (basic leucine zipper and W2 domains 1)
- ETS1 (ETS proto-oncogene 1, transcription factor)
- KCNQ5 (potassium voltage-gated channel subfamily Q member 5)
- MARCHF4 (membrane associated ring-CH-type finger 4)
- SNX9 (sorting nexin 9)
- KCTD20 (potassium channel tetramerization domain containing 20)
- TGIF1 (TGFB induced factor homeobox 1)
- ADGRG6 (adhesion G protein-coupled receptor G6)
- RNF169 (ring finger protein 169)
- DCBLD2 (discoidin, CUB and LCCL domain containing 2)
- ACTR2 (actin related protein 2)
- ANKRD36B (ankyrin repeat domain 36B)
- TRIM56 (tripartite motif containing 56)
- ATP9B (ATPase phospholipid transporting 9B)
- FHL2 (four and a half LIM domains 2)
- PALM2AKAP2 (PALM2 and AKAP2 fusion)
- DDAH1 (dimethylarginine dimethylaminohydrolase 1)
- PLSCR1 (phospholipid scramblase 1)
- AKT3 (AKT serine/threonine kinase 3)
- NFE2L2 (NFE2 like bZIP transcription factor 2)
- FGD6 (FYVE, RhoGEF and PH domain containing 6)
- ANKRD28 (ankyrin repeat domain 28)
- RASSF8 (Ras association domain family member 8)
- EXOC4 (exocyst complex component 4)
- ADAM17 (ADAM metallopeptidase domain 17)
- CARMIL1 (capping protein regulator and myosin 1 linker 1)
- SPRED2 (sprouty related EVH1 domain containing 2)
- BUB1 (BUB1 mitotic checkpoint serine/threonine kinase)
- YWHAZ (tyrosine 3-monooxygenase/tryptophan 5-monooxygenase activation protein zeta)
- MYSM1 (Myb like, SWIRM and MPN domains 1)
- KCMF1 (potassium channel modulatory factor 1)
- PAICS (phosphoribosylaminoimidazole carboxylase and phosphoribosylaminoimidazolesuccinocarboxamide synthase)
- NUDT3 (nudix hydrolase 3)
- SBF2 (SET binding factor 2)
- MIS18BP1 (MIS18 binding protein 1)

Decreased expression (100):
HSP90AB1, GAPDH, HSP90B1, PTMA, ZCCHC7, UBC, PCBP2, TMSB10, HSPA5, HNRNPA2B1, RPL23, TFPI2, MCL1, RPS3, RPS8, HSP90AA1, YBX3, RPL37A, RPS27A, EIF4A1, AEBP2, NPM1, ITPR2, VIM, ENO1,
RPS12, PKM, DNAJC5, BRD2, NAP1L1, RBM39, LRPPRC, TPM2, POTEF, CALR, AGAP1, YBX1, INTS6, SFPQ, NIPBL, RPLP1, MDGA2, AFF3, HNRNPC, GOLGA4, PRELID2, SPDYA, RPS19, CANX, PDIA6,
SET, KTN1, RPL36, RPS29, POLR2A, RPL37, RPL12, DNAJA1, EEF2, HSPA9, SCD, TRA2A, RAB1A, ZSWIM6, RPS10, RPL5, EEF1G, SND1, RPL28, RPS27, NOP58, COPA, RPL26, PFN1, VCP,
RPL35A, TPM3, PDIA4, PDIA3, NDRG1, RPL8, RPL31, ATP1B3, SHANK2, APLP2, ATXN1, MORF4L2, TOP1, KCNMA1, PDLIM5, WNK1, PRH1, LRRC23, AP2B1, RPLP2, ATP2A2, EIF2AK3, AKAP9, RPS21, RPL17-C18orf32

Set: Aspirin_NCI-H23
Aspirin perturbation in NCI-H23 cell line (Tahoe Therapeutics)
